# Crhr2 KO mouse GSE25045 sample 3006

Organism: Mus musculus
Source: Enrichr library Gene Perturbations from GEO
Set type: genes differentially expressed after knockdown, knockout, mutation or overexpression of the named gene
Resource: http://www.ncbi.nlm.nih.gov/geo/

Up-regulated or higher (237):
Actr3, Gm10709, Pla2g12a, Rps18-ps6, Ly6c1, Xpr1, Cisd1, Anxa5, Cfap68, Rundc3a, Wbp1, Gstm5, Tnnt1, Tpm3, Tmem176b, Hmox1, Plk3, Nomo1, Nrep, Acot13, Surf4, Ubb, Qars1, Stoml2, Eif3j1,
Cela2a, Cox6a2, Rnf141, Atp5f1e, Tmod3, Hmgb1, Myl1, Isoc1, Wdtc1, Nrap, Zwint, GM19558, Sec23a, Eno3, Srsf2, Mllt3, Myf6, Anxa11, Cnbp, Rps28, Gaa, Gm12693, Rpl7a, Hbb-b2, BC094435,
Hdgf, Prss2, Pck1, Tmem119, Sec16a, Tomm34, Zfand5, Hrc, Ralbp1, Cel, Ybx1, Anp32b, Try5, Hba-a1, Mcrip1, Gm11353, H2-K1, Nop10, Esd, Eno1b, Gm10845, Fam120a, Bri3, Ndufa7, Polr2a,
Sprr1b, Igkj1, Bin1, H2-Q7, Prss3b, Fmod, Usp34, Phyh, St8sia5, Marchf6, Mapk12, Tle5, Ctrl, Gnas, Abcb4, Rpl21, Tnp1, Rplp0, Amy2a4, Septin7, Rpl27a-ps4, Sucla2, Pdcl3, Cela1, Rack1,
Actn3, Gtf2b, Sf3a2, Fscn1, Try10, Gsk3a, Ptp4a3, Sycn, Lamp1, Sfr1, Adam5, Ddx39b, Tubg1, Idh2, Nudt4, Rpl41, Saraf, Myl12b, Hsbp1, Timm13, Sar1b, Mrpl18, Srpra, Amy2a5, Selenot,
Gstp1, LOC100043921, Hspa9, Nedd1, Rnf10, Nfix, Gpx3, Ube2b, Larp1, Cd79a, Ran, Glrx3, Serpina3g, Aldoart2, Arhgdib, Cxxc1, Aldoa, Erdr1x, Lancl1, Unc119b, Inppl1, Micos13, Tuba1a, Gm14326, Chd4,
Myh4, Jund, Anapc5, Psmd7, Hgs, A4galt, Calm4, Aimp2, Pnliprp1, Zg16, Tpgs2, Dynll1, Snrpb, Acaa2, Pde4dip, Hba-a2, Cul1, Inpp4a, Myl3, Cd59b, Scn1b, Stim1, App, Ptms, Egln2,
Klhl21, Gcdh, Clps, Rps6, Zmiz2, Cog6, Cd99l2, Slc1a5, Rpl28, Pum2, Ctrb1, Psma6, Txnip, Eef1a1, Brox, Cfd, Txn1, Ndufv1, Myh7, Ramp1, Ghitm, Pdhb, LOC674800, Calm1, Serinc3,
Srp9, Rmnd5a, Rgcc, Srst, H2-Aa, Gstm1, Zfp598, Acta1, Jtb, Cd74, Bud31, Iglc2, Mad2l1bp, Actc1, Pla2g7, Pdha1, Gdpd3, Hbb-b1, Adss1, Rpl34, Mff, Mbnl1, Myl12a, Cd59a, Nudt3,
Usp2, Ndufa9, Dnase1l1, Atp2a1, Hsp90ab1, Prss1l, Pvalb, Tuba8, Vps28, Cbfb, Casq1, Rps17

Down-regulated or lower (363):
Gys1, Mrpl52, Ndufc1, Bzw2, Psmd8, Gsn, Hk1, Qdpr, B2m, Atp6v1g1, Arf1, Ctsd, Mrpl34, Rpl10a, Rpl27a, Gm10221, Srp68, Dlst, Rtn2, Psmb7, Coa3, Pttg1, Npc1, Csnk1g2, Map2k3,
Uba1, Slirp, Rer1, Pnpla2, Mpc2, Cdc34, Mup1, Chchd10, Rbm38, S100a11, Anxa6, Slc25a20, Kmt5a, Anxa2, Timm44, Scd1, Akt1s1, Rps27a, Fabp3, Pgm2, Ndufa6, Maf1, Riok3, Cmbl, Twf2,
Odc1, Ndufb6, Sparc, 2310061I04Rik, Slc25a11, Map1lc3a, Rps2, Gabarap, Morf4l1, Lrg1, Tfdp1, Atp5po, Tial1, Ubl5, Aimp1, Prdx5, Golph3, Eif4a2, Rps3a1, Mtch2, Sdhd, Ndufb11, Cul3, Med27, Sec61g,
Aco2, Mia3, Adi1, Rsph3b, Rps24, Ighg2b, Hadhb, Mrps12, Tmem109, Grina, Ttc7b, Rps11, Prnp, Ubc, Myom2, Ctsl, Ndrg2, Bsg, Cidec, Dym, Islr, Gng5, Lum, Prdx1, Uqcrq,
Rbm3, Mstn, Ndufb9, Rpl7, Mrfap1, Tuba1b, Aip, Timm17b, Tuba1c, Sem1, Aamp, Marchf5, Dynll2, Mrps24, Mlf1, H19, Serpina1b, Fasn, Mrps21, Comtd1, Cd164, Ndufa5, Ndufab1, Acyp2, Higd2a,
Bcl6, Eif3c, Tmem115, Cav3, Alb, Pygm, Inmt, Eif3m, Atp5f1a, Rps23, Ldb3, Adgrd1, Ptp4a2, Rps19, Coq9, Hk2, Hagh, C4a, Drap1, Ppp3ca, Tomm7, Dnaaf10, Rps10, Adipoq, Plpp3,
Fkbp1a, Uqcrb, Zfand6, Ap4s1, Rpl5, Oaz2, Ppp3r1, Gm6570, Mrpl13, Dcun1d5, Cox7c, S100a6, Lgals1, Gadd45g, Psmd6, Gpd1, Ndufs2, Tnnt3, Rabac1, Syngr1, Sypl1, Cs, Ndufa2, Tom1, Top1,
Tmed2, H2af-ps2, Mb, Plin4, Uqcr11, Atp6v0c, Ndufa3, Ywhag, Acadm, Fth1, Pgk1, Akr1a1, Atp5pf, Slc25a4, Phxr5, Napa, H3f3a, Wsb2, Eid1, Pgam2, Mknk2, Pxmp2, Slc12a2, Gpcpd1, Ppp1r3c,
Cox6c, Ndufb8, Atl2, Pptc7, Fto, Tmem160, Snx3, Pomp, Igfbp6, Rbp4, Ankrd2, Tpi1, Ndufb2, Arl2bp, Ubr4, Fkbp9, Micos10, Prkaca, Cebpd, Eef1d, Hp, Rpl23a, Fastk, Akt2, Cacng1,
Ppm1a, Dcn, Csde1, Egln1, Dscaml1, Etfb, Ndufs5, Pdlim3, Rpl37, Nkiras1, Rps15a, Hspa8, Ndufb5, Rps3, Uqcrc2, Cox5b, H2bc4, Tex261, Ly6a, Strn3, Cox17, Arhgdia, Serpina1e, Gpi1, Atp5f1c,
Phpt1, Tmem126a, Psma3, Suclg1, Rnasek, Myom1, Laptm4a, Rpl22l1, Hypk, Kdg4, Susd6, Ugdh, Clpp, Park7, Psmc2, Retreg1, Aldh1a1, Ndufa11, Cycs, Ndufb7, Rab7, Slc2a4, Mrps34, Tnxb, Nsa2,
Nipsnap2, Rnf167, Eef2, Sar1a, Pgls, Cox7b, Pkdcc, Cox8b, Paip2, Cd24a, Isca1, Myh1, Atp6v0b, Ftl1-ps2, Alas1, Myl2, Ppp1r14b, Bbln, Vmp1, Col4a1, Csrp3, Slc41a1, Smyd2, Polr2k, Nnat,
Atp5mk, Hadh, Myoz1, Calm3, Ufc1, Ppib, Ighg1, Tcea3, Xbp1, Cnih1, Psap, Ighm, Nfkbib, Phka1, Acyp1, Fhl1, Rps7, Timm17a, Ybx3, Mt2, Cox7a2, Psmb6, Get3, Sdhc, Cox7a2l,
Ogdh, Rac1, Glrx, Ivns1abp, Mgst3, Lrp1, Pgs1, Mef2d, Elob, H6pd, Vdac3, Ak1, Amd2, Ndufs3, Dld, Fkbp8, Tpd52l1, Ncbp2as2, Ccndbp1, Sod1, Serpinb6a, Itgb1, Snta1, Rnaset2a, H3c14,
Sirt2, Fnta, Ndufb3, Pabpc1, Igkc, Msrb1, Vkorc1, Ndufv2, Uqcrc1, Ech1, Ndufb10, Ahnak, Rab5if

Study: GSE25045
